# CRCGN017_MCF10A.WT.HP_24H:P12

Organism: Homo sapiens
Source: Harmonizome dataset Carcinogenome Chemical Perturbation Carcinogenicity Signatures
Set type: small molecule perturbation
Association: gene-small molecule perturbation associations by differential expression of gene following small molecule perturbation
Measurement: gene expression by L1000 assay

o-anisidine.hcl 11.16 um perturbation at 24 h in MCF10A.WT.HP (Carcinogenome)

Increased expression (255):
KIF5C, DHDDS, PPARGC1A, SLC25A13, CNRIP1, CLDN10, RAB20, PEX19, TIMM17B, LEP, TRNAU1AP, CLU, SYF2, BHLHE41, PPP1R8, CD302, MAGED4B, LOC105379278, STX12, CRYZL1, GNA14, BORA, BBS1, HMGN2, TPK1,
TSPAN12, IGF2BP2, ZNF22, KCTD12, F9, VPS26A, ZIC3, HTN3, NAP1L3, KRIT1, TERF1, ABCA6, RB1, CASD1, OSBPL11, CCNC, DNMT3B, ABCA8, CDC16, ANGPT1, PSME3IP1, NDUFS2, GNA15, SEPTIN2, PARK7,
PEX10, ZNF385D, SRP14, STEAP3, TUBB2B, SMR3B, PLEKHA8, DHRS2, CPM, NUDC, SC5D, CCDC198, ARHGEF10L, POLDIP2, SAA2, SUCLA2, MPC1, DNASE2B, MTIF2, CDO1, GNB1, ITGA7, MAOB, UGT2B10, SEL1L3,
CS, NUS1, RIPOR2, PFN2, VWF, USP8, SERINC1, GPR176, FRK, HTN1, SCFD1, TMEM50A, EXOSC10, PDZK1, DTWD1, TNS3, ACSM5, CADM1, SHTN1, ABCB11, SRRM1, RNF13, HLF, FIRRM, ETNPPL,
PCID2, NDUFAF7, LOC124907012, NFU1, TMEM43, FAM169A, ZC3H4, SPAG16, EBF2, BBS10, SIM1, RALGPS2, LIAS, OXR1, NUDT15, NPY1R, TUBGCP3, NSF, OLAH, SULT1E1, NMD3, ECHDC1, OBI1, PDSS2, PPFIBP2,
FXYD6-FXYD2, TMT1A, OCLN, BHMT2, RMND1, ZWILCH, ANO1, KITLG, RBMS1, EPM2AIP1, ADA2, C8A, GPN2, DPPA4, TOGARAM1, PRR13, SMARCE1, PGCKA1, ERCC5, ZFYVE21, CEP57, SLC30A10, PPP2R1B, PALMD, COX6C,
NEK3, ACO1, RRAS2, MAP3K6, WNT5A, TRMT5, RASGRP1, LMAN2L, TTPA, TGDS, CBARP, ZMYM6, AIMP1, NANOG, SLC9D1, RNF10, POU5F1, FAM131B, DDHD2, ACKR1, FCGR1A, MCF2L, BMP5, PCTP, CNKSR1,
SAA4, MTRF1, CUL4A, CA5A, SNAP91, SLC38A4, OPRPN, UPF3A, CFHR3, WASF2, COX15, LOC107985101, ORC4, IRS1, WDR11, ATP5F1B, ERCC3, PIPOX, STARD7, COX7A2, POU2F1, TMEM100, HOXA1, PCCA, ESYT1,
CASP6, COMMD9, SRD5A2, IRF8, PEX14, ELMO1, CLDN5, C1RL, FGF8, UBA5, MBNL3, ZBTB3, SEC22A, L1TD1, CCL16, GRID1, ECH1, CAV2, GTF3C2, WDR33, SLC4A4, MT1E, ADIRF, MT1M, KRT24,
RNF115, CX3CR1, SLC33A1, RAB5A, LIN28A, YTHDF1, LHX1, COXFA4, PTX3, PLAAT1, SAP30BP, RTL8C, CHRM3, PDHA1, ELSPBP1, MUC4, ZNF506, BMPR1A, PECAM1, FGF4, SRI, PPT1, TRO, PER3, AK6,
DCTN6, SP140L, DYNC1I2, MYO1B, DECR1

Decreased expression (161):
CD320, PCNA, CD58, TARBP1, CLTB, G3BP1, ARID4B, PFN1, MAPKAPK3, TLCD3A, PANK2, IDH3B, KIF16B, SNRPB, CDS2, ALDH7A1, KRT14, CRNKL1, MKKS, ATOX1, IFI35, FSTL3, ITPA, NOP56, NOP16,
MSMO1, EPS8L3, MUC13, SAP30L, PRAME, TMEM230, SCAND1, HNRNPAB, FAF2, CLK4, HSD17B14, CPNE7, DDRGK1, NXT1, DPEP1, PRSS3, TOR1B, TOMM34, FKBP1A, IL22RA1, GLB1L2, OAT, PRSS2, DUSP14, DNPH1,
AMPD2, ATP13A2, CLEC11A, PPM1G, RNF44, BPI, FMNL1, IL17RA, TFF3, MOGAT1, NT5E, GRN, CRCT1, CENPB, NSFL1C, MACROH2A1, MMP9, MRPL34, PGLYRP1, ABCC5, FHOD1, SH3BP1, LCN1, CSNK2B, CLIP2,
TMEM123, GOLGA8A, ADA, ADGRG3, NBEAL2, SLC36A1, PCYOX1L, CDKN2D, DEGS1, SGK1, RFC2, GCNT1, AHCTF1, PDLIM2, INTS15, KRT81, RBCK1, ST3GAL5, UNG, MGAM, VILL, MCM6, TPD52L2, MXD3, FERMT1,
GRK6, HARS1, RNF43, IRF3, BASP1, SNRPB2, PRRC2A, DRAP1, TYMS, ABCG1, COL17A1, MRPS2, NHP2, FOS, APMAP, LGALSL, NDE1, DUSP4, HYAL2, IGFBP6, GPSM2, GPSM3, UIMC1, AHCY, PLK3,
PIGT, E2F1, EIF4EBP3, ATP6V0E1, FCGRT, RETN, MISP, HMGXB3, DCLRE1A, FAM193B, ARHGAP17, LPAR2, PDCL, ATRN, TCAP, PLCB4, RPP40, SPAG4, SCML1, KDM3A, CBX4, ZMAT5, SLC26A2, WDR47, ANKEF1,
PTPRE, FBRS, CXCL3, PNPLA6, PMVK, CAPN3, ALOX12, RPS6KA5, JAG2, SLC26A6, SUSD6
